Gene set: Next-Generation Dermal Transdifferentiated Otic GSE108905 2
Species: Homo sapiens
Database: Enrichr library RNAseq Automatic GEO Signatures Human
Study: GSE108905
Set type: genes differentially expressed between conditions of a GEO RNA-seq study

Up-regulated or higher (250):
ABCA3, ABCC3, ABLIM2, ABTB2, AC007325.2, AC090958.5, ADGRB2, AGT, AHDC1, AHNAK2, AKAP12, AKR1C2, AKR1C3, ALDOB, ALPK3, ANGPTL4, ANKRD24, AQP1, AQP3, ARAP1, AREG, ARHGAP6, ARHGEF3, ARRB1, ATOH1,
ATP6V0A1, BCAN, BCL2L11, BCR, BHMT2, BIRC3, BRINP1, CACNA1G, CACNA2D2, CAMK2A, CAPN5, CARINH, CD14, CD52, CD82, CDC42EP4, CDKN2A, CDKN2B, CFAP90, CH507-9B2.1, CHRDL2, CHRNA3, CHST2, CITED4, CLU,
CMYA5, COL14A1, COL22A1, COL8A2, CPNE4, CREG1, CRTC1, CTD-2550O8.5, CTSH, CYP26A1, CYP26B1, CYP27A1, CYRIA, DAPK1, DHRS3, DIO3, DLX3, DMPK, DNAH1, DNHD1, DUSP5, ECH1, EFHC2, ELMOD1, EMC3,
EPGN, EPHX1, EREG, FAM20C, FAM43A, FAM89B, FBXO32, FDXR, FERMT3, FGFR4, FGL2, FLRT3, FLYWCH1, FOXO1, FRY, FSTL4, FTL, FYCO1, GAL, GALNT7, GDF15, GFI1, GJD3, GPR153, GPR62,
GPR88, GSAP, GUCY1A2, GYPC, H1-2, H2AC18, H2AC8, H2BC12, H2BC5, HABP2, HAS3, HBA1, HIPK2, HLA-B, HMGA1, HOXB5, HSPA4L, HTRA3, ICOSLG, IDO1, IMPDH1P10, IP6K3, ITGA7, ITGB1P1, JPH1,
JUND, JUP, KLHL26, KLHL41, KRT39, LAMA3, LAMA5, LBP, LEFTY1, LGR6, LRRC10B, LRRN1, LRRN4CL, LTBP3, MAFB, MAN1C1, MAPRE3, MBP, MDM2, MERTK, MLXIPL, MMP11, MMRN2, MPO, MPZ,
MYO15B, MYO18A, NAT14, NBEAL2, NBL1, NELL2, NES, NPNT, NPTX2, NRIP1, OAF, OAS2, OSGIN1, OSR1, PADI2, PCDH7, PCDH9, PCSK6, PDLIM4, PDP2, PHYHIP, PI4KB, PLA2G4C, PLAAT4, PLEKHA4,
PLK3, PML, POU4F1, POU4F3, PRAG1, PROKR1, PRRT3, PTCHD4, PTPRU, RALGDS, RARB, RARRES1, RELB, RGS16, RGS3, RHBDF1, RHBDF2, RP11-15K19.2, RP11-235E17.2, RP11-599B13.6, RP11-697E2.6, RP4-740C4.5, RPS6KL1, RRAD, SCD,
SCG2, SEC14L2, SEMA3E, SERPINF1, SERPINF2, SH3BP1, SHC4, SLC12A7, SLC17A3, SLC7A4, SNED1, SOCS1, SOD2, SOX4, SOX9, SPANXA1, SPANXA2, SPRY1, SPTLC3, SQSTM1, SREBF2, SRP9P1, ST8SIA5, SUCNR1, SYT7,
TACSTD2, TDO2, TGFB2, THBD, TKT, TMCC3, TMEM158, TMT1B, TMTC2, TNFAIP2, TNFSF10, TNFSF13B, TNFSF18, TP53I11, TPPP3, TRIB1, TRIM8, TRPM8, UBA7, VSIR, VWCE, WSCD1, XKRX, XXCOS-LUCA11.5, ZNF462

Down-regulated or lower (250):
GABBR2, C4orf46, ENPP2, PLK1, SMAD9, CBR3, CCNB2, ZDHHC6, ID1, CENPK, TAGLN, SKA3, MMS22L, KIF20A, OSTC, ADAMTS2, RFWD3, ESPL1, CYBA, CDCA5, NUF2, CLSPN, NCAPH, GEN1, TENT5B,
LBH, RBM3, SOAT1, MCM10, TRIM6, NEMP1, KCNQ5, BIRC5, PODXL, SLC8A1, SAMD4A, ATOH8, RBL1, RAD51AP1, TACC3, CCDC18, TRIP13, PSRC1, PLEKHA1, KLF6, TK1, KIF4A, CDCA2, CPAP, CDC25A,
SERPINB7, DNAJC9, MCM8, ARHGAP11B, BRIP1, CDCA3, CHEK1, NCAPG2, CKS2, NCEH1, CENPA, BUB1, KATNAL1, CDCA8, TPM2, TICRR, SPC25, AFF3, SLC38A2, HACD1, HYLS1, HJURP, FOXM1, PKMYT1, KIF15,
DSP, POLE, PLP2, SACK1D, DEPDC1, KPNA2, CDK1, PIMREG, CENPE, GTSE1, TFDP1, LAYN, TPM1, RMI1, AK5, DHFRP1, STAG1, EXO1, SLC38A1, PTTG1, ASPM, SKA1, GSTA1, RAD18, AC004231.7,
TPM4, AURKA, TCF19, C12orf75, RNF182, NSD2, C1QTNF3, SNX25, RAD51, MALL, TRNP1, CENPN, DLGAP5, NBPF15, DEK, PBK, EDN1, CDC20, SPAG5, MCM7, HELLS, CRIM1, KRT33B, MKI67, FOXD1,
PSG5, SHCBP1, POC1A, MAD2L1, STMN1, MYBL1, CCNF, KRT7, MFAP5, CDC25C, CDT1, USP1, POLQ, PRR11, SSTR1, MELK, COL4A2, RRM1, DHFR, CDC45, COL4A1, BUB1B, CKS1B, CENPO, CSPG4,
KIF20B, PFKP, TYMS, PCLAF, CTD-2116N17.1, ASF1B, EZH2, ATAD2, AC023908.1, ENPP1, FMN2, SMURF2, TRMT9B, AURKB, PODN, CIP2A, TTK, CNTNAP1, PTGS2, NPY4R2, CHRM2, IQGAP3, NDC80, CENPF, ORC6,
STIL, CENPM, SMS, CENPL, ERCC6L, PRC1, KIF2C, ID3, RAB3B, BRCA1, NEK7, KIF11, KIF23, NUSAP1, GGH, ESCO2, COMP, OXTR, UBE2C, GADD45B, KIF18B, FEN1, MTFR2, CDK2, CKAP2,
FGF5, E2F7, ANLN, DIAPH3, H2AZ1, FANCI, KIF14, CEP128, ARHGAP11A, FBXO5, LMNB1, DSCC1, WDR62, TROAP, PEG10, ACTC1, CCNA2, KIFC1, NCAPD2, PSMC3IP, RACGAP1, SMAGP, GINS1, KIF24, NCAPG,
FAM47E-STBD1, CEP55, TMEM237, RRM2, KIF22, TPX2, CENPU, KNSTRN, MIS18BP1, TRAIP, NEIL3, SGO1, PRPS1, MSRB3, CDH2, CENPI, INCENP, IGFBP7, C18orf54, ITGA6, GJC1, PLK4, MYBL2, SGO2, KCTD15
